# Linking Müller Glia Degenerative GSE121858 2

Organism: Mus musculus
Source: Enrichr library RNAseq Automatic GEO Signatures Mouse
Set type: genes differentially expressed between conditions of a GEO RNA-seq study

Up-regulated or higher (250):
Ca11, Rpl36, Pdlim7, Atp5pd, Akr1b8, Rpl28-ps1, Rps29, Taf10, Nrgn, Vstm2l, Rpl38, Eif3f, Pqbp1, Sdf2l1, Stub1, Aldh1a3, Elob, Atox1, Scand1, Zfp593os, Tmed3, Rnd2, Cox5b, Gstp1, Uchl1,
Aimp2, Psenen, Anapc11, Rab1b, Stmn3, Ndufc2, Mettl26, Ndufa11, Rpl10a, Yif1b, C1qtnf4, Creld1, Rplp1, Ndufc1, Rpl28, Tmem252, 9130401M01Rik, Cox4i1, Map1lc3a, Slc46a1, Mrps12, Nedd8, Itga2b, Mrpl58, Ppp1r14b,
Rpl37, Actn3, Adam8, Bag1, Rxrb, Tecr, Fam162a, Rpl37rt, Higd2a, Sec61b, Gm15427, Dph1, Josd2, Babam1, Rps21, Cdk5, Tmem121, Akr1a1, Nnat, Rps16-ps2, Timm13, Atp5po, Mmp12, Cisd1, Ndufs5,
Cox5a, Smdt1, Rpl29, Gm10175, Bola2, Gfap, Rps10, Pvalb, Fbxo2, Fibcd1, Ppib, Polr2f, Smim45, Rpl27-ps3, Aurkaip1, Slc35b2, Tpgs1, Coa3, Sfxn5, Mrps24, Rpl15-ps3, Ndufa8, Rpl36al, Gm10163, Sec11c,
Uba52rt, Cuedc2, Cuta, Praf2, Gm5776, Alkbh7, Rab4b, Slc25a10, Prdx5, Ripor3, Ndufv3, Creb3, Timm50, Hmbs, Dynlrb1, Pdia4, Rps26, Cartpt, Ap2s1, H2aj, Nudt16l1, Gstm5, Rps5, Gng13, Selenom,
Bad, Mpc1, Gm14434, Rbp1, Nubp2, Serpina3n, Phb1, Ndufa13, Gm7536, Ift27, Pcsk1n, Nsmf, Bbln, Rogdi, Ten1, Hsd17b10, Aspscr1, Eif2b4, Prdx1, Hspe1, Edf1, Erp29, Tnnt1, Rps28, Snrpd2,
Mtch1, Gsta4, Rps19, Gm7666, Tsen34, Rpl41, Cox6b1, Arl2, Surf1, Gadd45gip1, Ccdc124, Mmp17, Gm12338, Selenow, Pgls, Ndn, Fabp5, Rps2, Gm4332, Ndufs6, C1qtnf12, Mmel1, Romo1, Bax, Itm2c,
Ucn2, Pcp4, Tmem147, Dad1, Plac9, Gal, Mrpl28, Fis1, Mamdc2, Tomm6, Dpm2, Klf2, Abhd4, Fam174b, Dap, Rplp0, Rpl37a, Txndc15, Rnasek, Calb2, Glipr1, Cox8a, Nrn1l, Sod1, Acot1,
Imp3, Ly6h, Sh3glb2, Crabp1, Ercc1, Sdhb, Slc35b1, Sncg, Slc47a2, Flot1, Aldh4a1, Ost4, Fkbp8, Rpl31-ps8, Mcrip1, Gde1, Npy, Ufc1, Hspbp1, Mrpl52, Abhd17a, Myb, Pigyl, Naa10, Trappc1,
Dbi, Ccn5, Gm28438, Uqcr11, Gabarap, Lamtor4, Esd, Ndrg2, Rack1, Cpne6, Cox6a1, Nop10, Tars2, Ndufb5, Tbcb, Atp6-ps, Pcp2, Ssr2, Ndufs3, Chst2, Nudt19, Mecr, Rps20, Ldhb, Tmem14c

Down-regulated or lower (250):
Fmn1 Mapk6 Nfkbia Slain1 Baz1a Adgrg6 Hivep3 Pakap Cntn4 Vps37b Arhgef28 Colec12 Zfp462 Ipo7 Slc8b1 Piezo1 Penk Ssx2ip Lrrc58 Plxnd1 F5 Zfp185 Slc24a4 Chdh Irak2
Fbln1 Neurl3 Ogn Tgfbr3 Csf1 Rnd1 Bclaf1 Tmem168 Yap1 Slc11a2 Tagln Pde1c Il1rap Pfkfb3 Fstl1 Wwtr1 Rab8b Dsg2 Maff Anxa1 Glra1 Nfkbie Mylk2 Mob1b Mtmr10
Fosl2 Egfr Ahnak Lama5 Lmbrd2 Mfhas1 Csmd2 Cxcl1 Stx11 Cd44 Tasor Gm42927 Bend4 Extl3 Folh1 Picalm Uprt Igf2r Lrrfip1 Nabp1 Prss23 Pim1 Larp4 Samd8 Ptgfr
Itpripl2 Etv3 Gpc6 Sned1 Edn3 Pkn2 Atp13a3 Ccl2 Olr1 Adamts1 Ccl7 Septin2 Nucks1 Mims1 S100a6 Tmc7 Lats1 Dsg1a Mapkapk3 Acsl4 Slc4a7 Sack1g Col5a1 Gpx3 Heph
Lrp6 Phf6 Socs4 Tjp2 Axl Rab20 Rrs1 Pnrc2 Klf4 Frmpd4 Taok1 Foxn3 Pkd2 Hsd17b2 Papln Dcp2 St18 Ripk2 Fblim1 Gm1972 B4galt5 Efcab14 Plin4 Lif Hbegf
Top1 Acap2 Slc6a12 Frem1 Arhgap22 Nfkb2 Mob1a Slc16a12 Rock2 Mtdh Mier1 Lnpep Furin Slc17a8 Rc3h1 Aff4 Msrb3 Aass Lrig1 Rel Slc25a21 Itgb8 Pou2f2 Kirrel1 Fzd5
Chrnb1 Cgn Magi3 Unc13a Stra6 Nfkb1 Fas Tagln2 Chd2 Sertad2 Tbx22 Itgav Fgfr1 Nrg1 Mtx3 Cnn2 Pde7b Otud4 Slc43a3 Galnt12 Tmbim1 Birc3 Phldb1 Itpr3 Fosl1
Rasa1 Cgnl1 P2ry2 Slc30a4 Kdm6b Mafk Vcl Zbtb41 Scarf2 Chmp4c Ubtd2 Rps6ka3 Rock1 Dpy19l4 Sh3tc1 Map4k5 Pde4b Il1a Fstl3 Tgfbr1 Cacna1d Prex2 Slc26a4 Tasor2 Tlr2
Dgkg Trim47 Pvr Rsbn1 Oaf Tra2b Arrdc4 Gna13 Frk Vcam1 Dse Timp3 Gcnt2 Pawr Zfp36l1 Ccn1 Irf1 Cldn2 Aebp2 Fbn1 Etf1 Kcnma1 Pde1a Zswim6 Scel
Rev3l Mcc Nedd4l Akr1c14 Lgals3 Dmxl1 Myocd Mapk1ip1l Ptpn14 Fmod Socs6 Adamtsl1 Rarres2 Cdk17 Prkd3 Usp31 Icam1 Nid2 N4bp2l2 Plau Cflar Dio2 Foxn2 Cpeb4 Rab3c

Study: GSE121858
